# BA-64-PX65_10uM

Organism: Homo sapiens
Source: Harmonizome dataset NIBR DRUG-seq U2OS MoA Box Gene Expression Profiles
Set type: drug perturbation
Association: gene-drug perturbation associations by differential expression of gene following drug perturbation
Measurement: gene expression by RNA-seq

Dose=10uM, Carnosine (Novartis, 439224)

Increased expression (122):
KISS1, RPLP1, TGM2, FAU, ATP6V0B, RPL18A, MYL2, UBC, HMGA1, RPS15, RPLP2, RPS14, RPL38, RPS3, C19orf33, RPS29, ROMO1, RPS27, GUK1, COX8A, RPS21, ID3, RPL37A, NDUFA11, SSR4,
GSTP1, IFITM3, RPS5, CRYAB, RPL28, MT2A, TIMP1, NNMT, CCT7, COX6B1, RPS9, ZNHIT1, UBA52, RPS19, PSMB4, SCARA3, MVP, RPS10, S100A9, RPLP0, HDAC5, MYL12B, UQCR11, MZT2B, PSMB3,
TMEM160, RPL15, ITPA, TMBIM6, IL18, COX5B, RHOC, PRDX5, MFSD2B, RPL35A, BLOC1S1, NDUFA9, RPL37, PTP4A3, MFGE8, C12orf57, RPL13A, NDUFA3, ATOX1, POLR2L, ALPL, S100A2, SNRPD2, COMMD4, ASL,
LGALS1, BAX, ARL2, TM4SF1, GALE, SAA2, NR4A1, SYTL3, PHPT1, TMEM147, TRIP6, YIF1B, AGTRAP, EIF5AL1, TMEM256, NME1, RPL31, APOBEC3B, ZNRD2, S100A6, TMEM258, PSMB6, TMEM205, FES, TIMM13,
MRPL41, RPL30, CITED2, NDUFB4, RPL41, RPL35, MLF2, MYDGF, CD63, TNFRSF12A, HRNR, LSM7, LRRC75A, NEDD8, ATP5MC2, PHB2, CHURC1-FNTB, VPS28, DPM3, GADD45GIP1, CIB1, DNPH1

Decreased expression (24):
MCM3, OAT, DHRS2, MYL6, PKM, NFKBIA, CPA4, KPNB1, HNRNPAB, HSPA1A, TOR1B, PGK1, YBX3, SNAPC1, EIF1, RRM2, RBPJ, GSTM4, FEN1, POTEF, CCND2, PRPF19, SPARC, DNMT1

Link: https://pubchem.ncbi.nlm.nih.gov/compound/439224
